Organism: Homo sapiens
Source: Enrichr library LINCS L1000 Chem Pert Consensus Sigs
Set type: genes differentially expressed after treatment with a drug or compound
Resource: https://maayanlab.cloud/sigcom-lincs/#/Download

Up-regulated or higher (248):
LMCD1, AFP, MYBPC1, SLC38A2, PRPF4, DHRS2, ALOX5AP, MAP3K5, TRIM2, KRT15, ATP2A1, PAEP, PARP12, CAPN3, LGR5, MGP, TNFSF10, MAMLD1, NPAS2, ENC1, GCH1, POP5, CREB3L1, LY75, ELANE,
SLC7A7, NFE2L3, TBC1D4, TCL1A, ROBO1, SULT1C2, COBL, TM4SF20, MAF, RPL10, FOXM1, F5, CNR1, PSD3, ABCC5, DDAH1, MYO6, LARP4, COL21A1, TNFRSF21, STXBP2, PDE4B, ABCC2, CA12, MLPH,
SLC4A4, ALG6, RPAP3, DNAJB1, FGG, DCLK1, TTN, LIMCH1, ABCC4, VAMP8, TFAP2C, SLC24A3, ANOS1, COPZ1, DACT1, MRPS2, NUSAP1, CENPU, CDC45, SOCS1, DGKD, HOXC6, TIA1, PDE10A, TARP,
MYBL1, TMEM158, CEP192, VPS28, APOC3, RACGAP1, UGT2B28, ZNF593, NRIP1, ATP2B1, TCN1, PPM1H, LRP4, MAGEB2, CDK19, WT1, ACTG2, ELP1, GATA3, POLR3B, CAMP, MMP12, RRS1, RUFY3, AP1M2,
GAS1, CHMP4A, SCUBE2, PMP22, AADAC, CRYBG1, CKM, NCALD, HTATIP2, SSX1, CSAD, TPD52L1, PTPN3, POLR3K, UQCRH, GFPT2, SPOCK1, DIPK1A, TCIM, SNTB1, PPFIBP2, ERP29, CD55, CPSF7, OPN3,
AGT, SPG11, NSUN5, KRT7, FGB, NOTCH2NLA, STMN4, PPP3CA, MAPK6, HAL, MEIS1, HSPH1, CEACAM6, DNAJA3, CRIP1, PIK3C2B, ZNF302, HIC2, GREB1, IGFBP1, SNCAIP, SORL1, CLEC11A, DES, MGA,
IRS2, EIF3B, ASPM, TBC1D31, MAPKAPK5, GABRE, GOLGA8A, DLK1, COL11A1, SMC1A, CSRP1, CSTF2T, TSPYL5, CACNA1D, HSPA8, PAN2, PCSK1, PDE4DIP, MSMB, TMT1A, MYRF, SPINK1, PDLIM3, APOH, EPB41L4B,
MYL1, CPS1, PDGFRA, FASTKD5, TLR4, DMXL2, PTX3, LYPD3, CSGALNACT1, PLCB1, LETMD1, MAGEA3, MID1IP1, BACH2, CUX1, CENPF, ATP5MC2, MRPS16, DCK, KIF20A, AIM2, COL6A3, MAGEA6, GREM1, SLN,
RTN2, UTP14A, ADAMTS5, SHROOM2, SRGN, CRYM, ZNF423, APOA1, NVL, ABAT, EMX2, TPCN1, WNT5A, PDLIM5, GALNT7, TNNC2, PRSS21, TNIK, ZNF84, TATDN2, TMPRSS2, CCR2, MYL2, APOB, FBP1,
WSB2, MAGEA1, PLAC8, TEAD4, SLC1A1, LCN2, AGR2, APOM, ECPAS, CXCR4, CACNA2D3, PRAME, CRISP3, EPHB6, EDF1, TM4SF4, TSPAN8, STAR, ZNF239, PFKM, NTS, ODC1, CCNF

Down-regulated or lower (248):
TGFBR2, ADGRE2, MS4A12, ABCG1, ARHGAP44, SCRG1, CD69, DIXDC1, PLD3, SLC35G2, DYNC1LI2, HAMP, ANXA5, SIRPA, DDIT4, FABP5, SEMA6A, CLIC5, GNAS, GPR137B, CHGB, PSMD10, TIMP3, CD36, CXCL14,
CYB5R3, NPEPL1, SCRN1, ELL2, FRZB, KLF7, MT1X, MAP1B, DDX3Y, CHD4, NFE2L1, AMZ2, TOX, TNS1, MSN, VWF, MICAL2, PLVAP, NGFR, AMPD3, RPS4Y1, LPL, ALCAM, KRAS, MCOLN1,
ARMCX2, TACC1, RYBP, AOC1, CXCL13, PIN1, B4GALT5, CHI3L1, RGS5, ITPR3, PCK1, AREG, FGFR1, ADAT1, STAT3, SCD, CXCL2, ADRA2A, HILPDA, ID1, LGALS3BP, MCAM, BBX, TFPI2, C1QB,
CEACAM7, TPBG, ASCL1, FAIM, MBP, PLAT, NFKBIE, LEFTY1, ZNF165, KLHL21, TENT5A, C1R, SELENOP, EPHX1, MT1H, CD93, COMP, FXYD1, MT1E, FBN2, STEAP3, FOXF1, SLC7A5, HLA-DQA1, SAT1,
CEBPB, THNSL2, EIF1AY, CASP7, IFITM3, RAB38, HMOX1, HMGB1, S100B, CD163, ANXA1, MGLL, MXRA7, ADIPOQ, ARHGEF40, LEPROT, CTSC, PJA1, LST1, BRD2, RNF167, GPX3, MFAP5, SMURF2, EMP1,
SERPING1, DDHD2, PFKFB3, CTSZ, GLUL, MAP1LC3B, BEX1, SDCBP, PDGFD, CD99, DKK3, MET, LRRFIP1, IFITM2, TXNIP, PLIN1, LGALS3, NETO2, PENK, SLIT3, CDCA4, KRT14, RBM3, SLC7A1, COQ8A,
RUNX3, AQP1, SNX11, SYBU, IL1A, MAGT1, MT1HL1, ACOT9, DSE, COTL1, PDLIM1, CFH, PLTP, GGH, G0S2, PRDX4, PCYOX1, SLPI, UCHL1, NOTCH1, RAB13, SPAG16, DAXX, A2M, CAV1,
C7, BMP2, DNAJB9, ALDH1A3, ACAT1, CXCL12, EIF5A, CP, PTHLH, GOLIM4, TMEM176B, IFITM1, TPD52L2, PID1, CCN2, GSTT1, ZBED2, ADH1B, BHMT2, FHL1, TRIM36, CDS2, CTSF, RNASE1, NPY1R,
TNIP1, F3, SLC26A2, TUBB2B, MAPK13, JCHAIN, SLC16A1, KDM5D, ATP1B3, RARRES2, ENG, SEC14L2, SNX7, KDSR, IGFBP6, GPX1, FCGRT, STAB1, RTN4, C1QA, NPTX2, BRD4, MXI1, FEZ1, ADH1C,
PLPP3, CHRDL1, SIRT3, CHAC1, LYVE1, SEC62, ACAA2, ZBTB38, AKR1C3, ADIRF, FMO2, ASS1, MMP9, SPARC, ACKR1, KLF6, JMJD6, CPNE1, SMS, CDH5, ANKRD11, OLFM4, CAVIN1

Gene set: BRL-37344
